LJP009 A549 24H-CGP-60474-3.33
Homo sapiens, Enrichr library LINCS L1000 Chem Pert

Set type: genes differentially expressed after treatment with a drug or compound
Resource: https://clue.io/

Up-regulated or higher (107):
ACKR3 ADAM12 ADH1B ANGPTL2 ANPEP APLP2 APOC2 AQP1 ASPN ASS1 ATF3 BBLN BCHE BLNK BSG C1orf54 CADM1 CALD1 CAMK2N1 CAPG CBS CD47 CD9 CDKN1C CFB
CFI COL11A1 COL1A2 COL3A1 CPE CTSK CTSZ CTTN CXCL9 DKK3 DSP ECM1 EGR1 EIF5A EPAS1 EPCAM ERBB4 EXPH5 FAM8A1 FAP FGFR2 FOXF1 G0S2 GPNMB GPR37
GPX3 GUCY1B1 GUK1 HEG1 HLA-DPB1 HLA-DQA1 HLA-DQB1 IFITM1 IFITM3 IGFBP2 IGFBP7 IRF6 LAMP2 LCN2 MEF2C MEIS2 MFAP5 MMP9 MN1 NR4A1 NR4A2 OBSL1 OLR1 PARP8 PCK1
PLAU PLVAP PRDX2 PSMB9 PTGS1 QPRT RAMP1 RARRES2 RBP1 RGS5 SCD5 SDC2 SERPINF1 SERPING1 SFRP4 SMYD3 SOCS2 SPON2 SSR4 STC1 STK10 SULF1 THBS2 THY1 TIMP3
TMEM259 TSPAN13 TSPAN7 TYROBP UQCR11 VNN1 VWA5A

Down-regulated or lower (90):
- ADGRG2 (adhesion G protein-coupled receptor G2)
- AKR1B10 (aldo-keto reductase family 1 member B10)
- ALDH3A1 (aldehyde dehydrogenase 3 family member A1)
- AMD1 (adenosylmethionine decarboxylase 1)
- ATP1B1 (ATPase Na+/K+ transporting subunit beta 1)
- BAG3 (BAG cochaperone 3)
- BASP1 (brain abundant membrane attached signal protein 1)
- BLMH (bleomycin hydrolase)
- CA12 (carbonic anhydrase 12)
- CCNA2 (cyclin A2)
- CCNB2 (cyclin B2)
- CDC20 (cell division cycle 20)
- CDC42EP4 (CDC42 effector protein 4)
- CEBPZ (CCAAT enhancer binding protein zeta)
- CLTC (clathrin heavy chain)
- CSGALNACT1 (chondroitin sulfate N-acetylgalactosaminyltransferase 1)
- CXCL14 (C-X-C motif chemokine ligand 14)
- CXCL5 (C-X-C motif chemokine ligand 5)
- CYP1B1 (cytochrome P450 family 1 subfamily B member 1)
- DDIT4 (DNA damage inducible transcript 4)
- DKK1 (dickkopf Wnt signaling pathway inhibitor 1)
- DNAJB1 (DnaJ heat shock protein family (Hsp40) member B1)
- EIF5A (eukaryotic translation initiation factor 5A)
- FABP5 (fatty acid binding protein 5)
- FBL (fibrillarin rRNA 2'-O-methyltransferase)
- GLOD4 (glyoxalase domain containing 4)
- GPX2 (glutathione peroxidase 2)
- GRWD1 (glutamate rich WD repeat containing 1)
- GSPT2 (G1 to S phase transition 2)
- HMGCS1 (3-hydroxy-3-methylglutaryl-CoA synthase 1)
- HMOX1 (heme oxygenase 1)
- HPGD (15-hydroxyprostaglandin dehydrogenase)
- ID2 (inhibitor of DNA binding 2)
- IGFBP4 (insulin like growth factor binding protein 4)
- IMPA2 (inositol monophosphatase 2)
- IRS2 (insulin receptor substrate 2)
- JMJD6 (jumonji domain containing 6, arginine demethylase and lysine hydroxylase)
- KRT10 (keratin 10)
- LRP4 (LDL receptor related protein 4)
- LY6D (lymphocyte antigen 6 family member D)
- MARCKS (myristoylated alanine rich protein kinase C substrate)
- MARCKSL1 (MARCKS like 1)
- MBNL1 (muscleblind like splicing regulator 1)
- MRPS12 (mitochondrial ribosomal protein S12)
- MRPS30 (mitochondrial ribosomal protein S30)
- MYBPC1 (myosin binding protein C1)
- MYC (MYC proto-oncogene, bHLH transcription factor)
- MYO10 (myosin X)
- NOP16 (NOP16 nucleolar protein)
- NOP56 (NOP56 ribonucleoprotein)
- NUP85 (nucleoporin 85)
- OPN3 (opsin 3)
- PCNA (proliferating cell nuclear antigen)
- PIP4K2B (phosphatidylinositol-5-phosphate 4-kinase type 2 beta)
- PLIN2 (perilipin 2)
- POP4 (POP4 ribonuclease P/MRP subunit)
- PPP3CA (protein phosphatase 3 catalytic subunit alpha)
- PTX3 (pentraxin 3)
- PUF60 (poly(U) binding splicing factor 60)
- PWP1 (PWP1 homolog, endonuclein)
- RAE1 (ribonucleic acid export 1)
- RNPS1 (RNA binding protein with serine rich domain 1)
- RPL36AL (ribosomal protein L36a like)
- RRAS2 (RAS related 2)
- RRS1 (regulator of ribosome synthesis 1)
- SACS (sacsin molecular chaperone)
- SERPINB3 (serpin family B member 3)
- SERPINB4 (serpin family B member 4)
- SLC22A3 (solute carrier family 22 member 3)
- SNRPB (small nuclear ribonucleoprotein polypeptides B and B1)
- STOM (stomatin)
- TBC1D4 (TBC1 domain family member 4)
- TBL1X (transducin beta like 1 X-linked)
- TFF1 (trefoil factor 1)
- TGFBR2 (transforming growth factor beta receptor 2)
- TIMM9 (translocase of inner mitochondrial membrane 9)
- TLE1 (TLE family member 1, transcriptional corepressor)
- TM4SF1 (transmembrane 4 L six family member 1)
- TMX4 (thioredoxin related transmembrane protein 4)
- TOP2A (DNA topoisomerase II alpha)
- TRIM16 (tripartite motif containing 16)
- TSPYL5 (TSPY like 5)
- TXLNA (taxilin alpha)
- TYMS (thymidylate synthetase)
- UBE2C (ubiquitin conjugating enzyme E2 C)
- USP22 (ubiquitin specific peptidase 22)
- VAPA (VAMP associated protein A)
- VCAN (versican)
- YBX3 (Y-box binding protein 3)
- YWHAE (tyrosine 3-monooxygenase/tryptophan 5-monooxygenase activation protein epsilon)
